Gene set: CPC009 VCAP 24H-BRD-A60784279-10.0
Species: Homo sapiens
Database: Enrichr library LINCS L1000 Chem Pert
Set type: genes differentially expressed after treatment with a drug or compound
Resource: https://clue.io/

Up-regulated or higher (71):
ACTL8, ZNF586, ITIH3, SOX11, PODXL, ERC2, C2CD2, KCNK7, FAM149B1, BCKDHB, RPL18, AHCYL2, EAPP, OXCT1, INVS, CALM1, STAT5B, DIAPH1, APOE, CEP104, RGS5, SIKE1, APMAP, HSPH1, CDKN2D,
CHIC2, RPN1, REEP4, HLA-DRA, EDA2R, ATP6V0E1, RFPL2, PSME2, EFCAB11, ANKRD27, ZSCAN2, ASB1, ELMO1, ATP5PD, CRYZ, HROB, FERMT2, CD86, FGF8, LINC00588, AKT1, CD33, DICER1, ARHGDIB, PLXNA1,
CCKBR, DAXX, BOP1, SLC22A1, H2BC4, GPATCH3, KAT8, NPEPL1, HDGFL3, GUCA2B, TFDP1, TBC1D31, NUCB2, CDC14B, SSTR3, CDKL5, APAF1, FBXO21, TMEM230, NQO2, CIC

Down-regulated or lower (32):
CYP4A11, TIMM9, TBC1D9, NOP14-AS1, LAMB4, CBLB, ITGB3BP, TERF2IP, NR0B1, CYP1A1, CLN3, ITSN1, GABRQ, ANKRD12, IGLV6-57, EP300, GNAS, DPT, CD81, RAB11B, DICER1, HOXB8, CASP1, ITGA2B, ANK1,
SMYD3, ATN1, NR0B2, EHBP1, L1CAM, HTR2C, DLEC1
